Organism: Homo sapiens
Source: Enrichr library L1000 Kinase and GPCR Perturbations
Set type: genes differentially expressed after knockdown, knockout, mutation or overexpression of the named gene
Resource: https://clue.io/

Up-regulated or higher (300):
AAK1, ACKR5, ACTN2, ADAMTS20, ADCY9, AFDN, AFF2, AK2, AKAP9, ANAPC13, ANKMY1, ANKRD13C-DT, AP5M1, APOBEC2, AQP2, ARHGAP24, ASCC1, ASXL1, ATG4A, ATXN7L1, AVPI1, BCL2L14, BCO1, BPY2, BSPRY,
BTF3, BTN2A2, C9ORF38, CANT1, CAPN10, CAPN9, CCDC30, CCDC40, CCN4, CCNA1, CDK20, CEP152, CEP162, CIAO2B, CKMT2, CNOT1, COL6A3, COPE, COPS8, COQ6, COX10, CRCP, CREBZF, CRIP1, CXCR5,
DBT, DCUN1D1, DDX21, DET1, DIS3, DNAH6, DRD4, DTNB, EAPP, EBAG9, EDA, EDRF1, EEF1A1, EFCAB6, EGOT, EIF2B4, EIF3E, EMC2, EMP2, EPB41L5, EPHA5, EPN3, EPS15L1, ERC1, ERICH1,
FAM50B, FASTKD2, FASTKD4, FCRL2, FDFT1, FFAR3, FICD, FKBP1A, FLJ20712, FLJ42627, FMOD, FNDC8, FRK, GABRQ, GARRE1, GBF1, GDAP2, GEMIN7, GJA8, GNL3, GPR173, GRIA3, GRM7, GTF3C2, H2BC7,
H4C7, HARS1, HBB, HHIPL2, HIGD1B, HOXC4, HOXD11, HR44, HSD3B1, HSD3B2, HSPA1L, IDI2-AS1, IFRD1, IFT56, IL17RC, IL1RAPL1, IMP4, KEL, KLHL22, KRT19P2, LHCGR, LINC00115, LOC100131510, LOC730101, LPA,
LRRC36, LRRC37BP1, LY6G6E, MAGEA10, MAGEC3, MAP2K5, MAPK8IP1, MAU2, MCF2, MEAK7, MED23, MED25, MEFV, MFN1, MGST2, MICA, MINDY2, MLX, MMACHC, MNS1, MOCS2, MRPL20, MRPL35, MRPS11, MRPS18C,
MTHFD2L, MTHFSD, MTMR8, MTNAP1, MTO1, MYEF2, MYH8, MYO1C, NARS2, NAV3, NDUFAF7, NFASC, NIPAL3, NOL7, NOTCH3, NPHP4, NR1H2, NR1H4, NR2C1, NTSR2, OCLM, OPRK1, OR2F1, OR7C1, OSBPL2,
PADI3, PAK4, PCDHGA8, PDCD5, PDE6A, PDPR, PDZD7, PES1, PEX1, PIAS3, PIDD1, PIGQ, PMFBP1, POP1, PPIL2, PPP2R5D, PRKD1, PRPF3, PRR34, PRRG2, PSMA4, PTRH2, QARS, QPCTL, RAB3GAP1,
RAB3IL1, RABL3, RAD17, RAD52, RAD54L2, RAN, RAP1B, REN, RGS6, RINT1, RNF6, RPA4, RPL13, RPL13A, RPL23A, RPL3, RPL30, RPL34, RPL37, RPL4, RPL41, RPL6, RPL7, RPL7A, RPLP0,
RPLP1, RPS13, RPS15, RPS18, RPS19, RPS23, RPS24, RPS27, RPS3A, RPS4X, RRN3P1, RSPH14, RXFP3, SCARB1, SCUBE3, SEC23B, SETD6, SIN3B, SIRT7, SIX3, SLC20A2, SLC22A1, SLC28A1, SLC38A10, SLC48A1,
SMPD2, SOX21, SPAG6, SPTBN5, SRPK2, SRSF8, STK10, SUPT7L, SYF2, TAP2, TBR1, TBX4, TCP1, TEC, TEX41, TGM5, THAP4, THOC1, TIMM17A, TIMM22, TMEM268, TNFSF10, TNIP3, TNNT3, TPT1,
TRMO, TRMT2A, TSNAXIP1, TTC12, TTC22, TUBA8, TUBBP5, TUBGCP2, UBC, UBTD1, UCP1, URB1, USP3, VAV3, WARS2, WDR12, WNT3, XPO7, ZFHX2, ZNF304, ZNF324, ZNF37BP, ZNF471, ZNF576, ZP2

Down-regulated or lower (300):
C2CD5 ADAMTS7 SERGEF ZNF688 PBX2 ICAM1 DMTN SMO BAZ2A PDCD1 KRT1 SNTB2 AMBN CSTF2T LPAR2 CPNE6 CELSR3 DOCK5 RPL11 CACNA1I APH1A TPSD1 PFKFB4 SEMA4F INPP5J
SCEL OR1F2P METRN ADARB2 WDR25 CCNK TIAM1 STK25 SENP5 OGG1 JAK3 PRY CDK5R2 ADAMTSL4 RPL24 VPS41 CSN1S1 TRMT9B GSTM1 GIPR ALDOAP2 PAQR6 SCNN1D RTEL1 SLC25A21
PLPBP ESF1 IL11 PLXNB1 LSM5 PSPN KHSRP PCIF1 NECTIN1 BOLA1 NISCH ATRX RBP3 TTTY2 ZBTB39 GAS2L1 APC2 AP1AR KLHL7 CTLA4 KRT35 GDF15 GP6 TMEM243 PLPP3
SLC4A1AP PSME4 LMAN1L EHMT2 ZBTB17 PAX7 CATR1 EPHA4 YES1 KLF17P1 ZBTB3 DSTNP2 C3orf36 GFM1 ZNF239 FANCA MED16 TACC1 SLC26A1 ZNF197 TNPO2 SMARCAL1 LUZP4 CLTB MRTFA
SPEN HIC1 CD6 TTPA KLRC4 FAM182B DCLK1 PNMA2 SCRG1 BSG LMTK2 PPIG ZNF267 WTAP TAF12 HMGXB4 MARK2 PPDPF ZFP64 CYP2C9 PAK2 NUP62 HAND1 ABHD2 GTF2E1
KRT84 ADCYAP1R1 FOCAD SPAG7 CYP2U1 HPSE2 LOC100127886 ZMYM4 SPATA1 POLQ WNT16 ANP32CP AARSD1 DPY19L1P1 GSPT2 ARMC7 INSRR RFC4 PIWIL1 PAPOLG RPL36AL ZBTB14 RGR TRAM2 SLC25A6
GARNL3 USP33 FOXM1 SAP30L EIF4EBP2 CACNG5 NSL1 PLK4 STAU2 CFL1 HTR7 PTPN21 C9orf40 TM7SF3 MEX3D PAIP1 AGAP2 CRHR2 LMX1B INPP1 PIGH CDK13 CEP250 CHMP4A IL3RA
ADCY10 VPS13D LRP1B SOX11 DYRK1A DMAC2L LLPH WWTR1 SCN2B DPF1 BRDT NXF3 KSR1 MAST1 POTEKP TRIO DOCK6 PFDN6 MAPK11 MPDU1 ESYT1 RFX3 CEMIP2 NEUROD4 LSM6
KCNQ4 PRODH2 GMEB2 MTA1 FGFR3 PUF60 SLC41A3 TCF3 CEMP1 RBMY2FP BRPF1 MBTPS1 IQSEC3 ARHGAP19 C2orf72 ABO COL14A1 PARP11 SLC18A3 CCDC57 OR1E1 SF3A3 FOXP3 SYCP1 GLP1R
GMEB1 NUP85 BTBD3 LMAN2 INTS15 GRN HNRNPA1 WNT2 LOC100287483 PAF1 FZD2 TOR1A TMEM238L IL17A OR1A1 LGALSL TRIOBP PCDHA2 CTDP1 CERS6 EPB41L2 ZNF335 MS4A5 PHF2 GNS
CDH1 THAP3 INTS12 ITGB3 SOX1 APBB1 PECR KIF2A PPP4R3A L1TD1 CDC14A MOB1A YIF1B UBE2V2 STMN1 EIF1B OTUB2 PBRM1 AGO3 LOC100287590 CLUHP3 UQCRH ZNF440 CD300C UBE2D2
DENND2D PHF24 TM9SF1 CENPO HABP4 TLK1 SUMO2 EIF4G2 GLRA1 CER1 ZNF613 ADD1 HMCES PTPRJ TERF1 ACTG1 TRIM21 CDKL5 GUCA1B MAP3K9 C13ORF41 EEF2 BCL7C SIGLEC8 CSDE1

Gene list: TGFBR2 knockdown 96h MCF7
